Gene set: DSCAM
Species: Homo sapiens
Database: Harmonizome dataset LINCS L1000 CMAP CRISPR Knockout Consensus Signatures
Description: Down syndrome cell adhesion molecule. This gene is a member of the immunoglobulin superfamily of cell adhesion molecules (Ig-CAMs), and is involved in human central and peripheral nervous system development. This gene is a candidate for Down syndrome and congenital heart disease (DSCHD). A gene encoding a similar Ig-CAM protein is located on chromosome 11. Alternatively spliced transcript variants encoding multiple isoforms have been observed for this gene. [provided by RefSeq, Oct 2012] (NCBI Entrez Gene Database, 1826)
Link: https://ncbi.nlm.nih.gov/gene/1826
Set type: gene perturbation
Association: gene-gene associations by differential expression of gene A following perturbation of gene B
Measurement: gene expression by L1000 assay

Increased expression (250):
SELENOP, ARPP19, PRDX2, OLFM1, OLFM4, HBB, ZBTB18, GET1, POLE2, NTS, TSPAN7, MYO5C, RAD23B, FBXO5, RPA3, CXCL6, PBK, RCN2, SAP30, SPARCL1, PBX1, RARRES1, AGR2, THYN1, FGFR3,
PPA2, GLUL, SPC25, RNASE1, XPO7, DUT, TFF3, COPS4, CDCA4, HADHA, ACAT2, FKBP1B, SERPINA3, NHS, CP, TXNDC9, PTPRZ1, SUB1, AQP4, PLSCR4, TMSB15A, PLAT, TMEM231, CCND2, FGF13,
LMNB1, NLGN4X, ARL3, VBP1, DPY19L4, ITGB3BP, CLU, ABHD10, FABP1, BIRC5, GCA, CETN2, MSMO1, SPRY1, OIP5, ITGAE, CPVL, GINS2, ETNK1, CXCL12, COPS7A, METRN, ELOVL6, DCXR, GSTM3,
PLPBP, CCNF, CADPS2, TMX1, FBXO11, NUCKS1, LMO2, IGFBP2, HS3ST1, SPA17, CSPG5, GRIA2, COMMD8, ERLIN2, NSL1, FCGBP, MLF1, CFH, GEMIN2, SDC2, B3GNT1, GPM6A, RAD51AP1, NRN1, PSRC1,
CCDC47, INSIG1, TMEM100, ATF1, TFPI, LYZ, CLCA1, DLGAP5, TRMT5, IDH2, SLC25A15, MOCS2, PRIM1, COMMD10, CDC42, CDKN3, CDKN1B, RBM3, THAP12, PXMP2, ICMT, NEK2, DTWD1, AKR7A2, EFCAB11,
HMGB1, CTNNA2, KIF18B, DEPDC1, PTCH1, GNA11, LBR, EPS8, CENPX, HMMR, KLHL23, RSL24D1, RPRD1A, ADH1C, CHN2, NRGN, ZNF443, DHCR7, PRKD3, AZF1, PARPBP, NUDT21, ZNF226, EAPP, FBXO3,
COX7B, IL17RB, PCP4, CSRP3, RAB40B, RMI1, FOXG1, NIPSNAP2, UGCG, CYP2B6, LPAR1, HAT1, TMT1A, GNG10, ERH, CDCA3, CST3, DAXX, NTRK2, MAD2L1, SLC35A5, CDKN2C, TFDP1, NEIL3, SEPHS1,
CXCL1, ASF1B, PMP2, SLC24A3, HMGN5, RBBP8, RAPSN, NR2F2, TBL1XR1, SLC26A3, GPM6B, NFIB, LGALS13, CHN1, ARID4A, ACYP2, TCIM, PRPF4, SPTSSA, NPM3, SCRG1, FAM169A, CDC7, LSM2, TMEM38B,
KIF15, ANOS1, HP, ECT2, ECI2, SELENBP1, SAC3D1, RBBP4, PLP1, LIG1, ADGRL3, CTSK, HPF1, IFT52, EFNB3, SUCLG2, SDHAF3, TRAPPC2L, SEC23A, ALDOC, HMGB3, AMD1, NUSAP1, FIS1, SNRNP25,
SPON1, ACSL5, CCNA2, LZTFL1, TTC33, KIF20A, MFHAS1, CLIC2, DLEU1, GPD1L, RAB20, SUZ12, VRK1, VCAM1, NME5, STMN1, CLCA4, LAGE3, ARHGAP19, SELENOW, DCK, NCAPD3, RBX1, CNIH1, MYT1L

Decreased expression (250):
SERPINB2, HSPB1, HSPA1A, IFI6, MVP, KRT14, DSP, IFI27, DNAJB2, CDKN1A, AQP3, CCN2, CHAC1, COG7, IFI44L, TNFSF10, MX1, PERP, CRYAB, ECM1, HMOX1, AKR1B1, ISG15, GADD45A, ADM,
KRT16, H2BC5, LGALS3BP, AZGP1, TUFT1, SLC38A1, NPIPB3, IFIT3, PDZK1IP1, IRF7, MICAL1, IL32, TUBA4A, NDRG1, INHBA, KRT7, PARP12, PGGHG, LAMB3, CEBPA, IFI44, UBE2L6, EPS8L2, IER5, STXBP2,
TYMP, HSPB8, FN1, COL9A2, INAVA, SIK1, OAS1, KANK1, AKAP12, RFTN1, PHLDA2, ZNF91, USP18, ATF3, KLF6, RIGI, AOC1, GPNMB, CCN3, S100A11, IGF2R, FOSB, CTSA, POLR2D, PPP1R15A,
CTSD, FSTL3, POLDIP2, TM4SF1, IFIT1, TIPARP, RELB, MYOF, CCL5, PIK3CD, LAMC2, GDF15, AHNAK2, ITSN2, SGK1, GGT1, ISG20, TACSTD2, LYPD3, TFPI2, GSDME, WARS1, TGFB1, ACSL1, AMOTL2,
HSPA6, ZMAT3, JUNB, SLC2A6, FOSL1, PLXNB2, MAST4, PEG10, AKAP9, SP100, STK38, RRS1, MYH9, OAS3, OAS2, SAMD9, IGF2BP3, BMP2, DHRS2, AMDHD2, PIM1, TNFRSF12A, OASL, ITGA5, IFIH1,
SPATS2L, LRRC8D, SQSTM1, PFKP, SERPINE1, TCIRG1, NAV2, TNIP1, RRAGD, RABEP2, COL7A1, RBM34, TAGLN, STK10, DUSP1, ZFP36, MYC, STAT1, SLC18A1, JPT2, FYN, PTK2B, SWAP70, ZNF394, IGFBP6,
CRCT1, RSAD2, CAPG, UPP1, GNG11, PIEZO1, HOMER3, GLS, CD37, PXDC1, MX2, FNDC3B, ARHGEF18, SPATA20, IFI35, HTRA1, KRT17, USP47, TNFSF4, HERC6, DOCK9, HSPH1, BTG2, P4HA2, INPP4B,
CD55, NPC1, SIRPA, CTSL, ABCC1, TRIM22, IFRD1, JMJD6, CLTB, DGKA, FGFR1, AEBP1, QSOX1, TGFA, SNAI2, ITGA3, CRYBG1, ADRB2, YTHDF1, CITED2, TENT5A, RRAD, ABCG1, TRIB1, FOSL2,
DDX60, DEPP1, FXYD5, HGD, P3H2, VNN1, PLK3, CPM, LBH, ADAM10, RCBTB2, KDM6B, TPM1, MAPKBP1, CDA, TRIP6, ABHD4, DRAP1, TDRD7, HECA, NUPR1, ATP6V0E1, GDPD3, MYO6, CKM,
SMAD7, LAMA3, PMAIP1, ALAS1, PVR, LAMP1, PLOD3, TMEM45A, DAPK1, NEU1, JAG1, CTNND1, PMEPA1, FHL2, RRP12, POSTN, NAGK, AKR1C2, ABLIM1, DNAJA1, NT5E, SLC3A2, HERC5, GNAI1, DUSP10
